Organism: Homo sapiens
Source: Harmonizome dataset LINCS L1000 CMAP Chemical Perturbation Consensus Signatures
Set type: small molecule perturbation
Association: gene-small molecule associations by differential expression of gene following small molecule perturbation
Measurement: gene expression by L1000 assay

Increased expression (191):
CISD1 UBE2C PIGK GLOD4 UBA6 CYTL1 PSMB1 PRCP RNASE6 ACTR3 RYK FYN RRAGB COX8A NIPSNAP2 PSMB6 TRIM13 PHYH EIF3I CCL19 CCL21 MEAF6 LEPR ECHDC3 BCL7B
MYCBP THAP12 STYXL1 VEGFC MAF NRAS MARCHF1 ASB8 CTSB RBM7 HAMP MYL12A MAD2L1 OPA1 GPD2 HDAC2 MRAP PTPN22 GIMAP5 KRT33B KIT PSD3 AFF3 TWSG1 HLA-DMA
STK32B HCP5 WFDC1 CXCR4 ITGB1 UXT GSR FTL VIM COTL1 SLC25A24 ATRAID ASB13 ANXA7 MKLN1 PPIH PCOLCE AK5 DBR1 PEX19 CLEC3B PEX7 CPED1 GPN1 MRPL48
CNN3 CDKAL1 CIAO2B CPQ USP14 PTPRC PRKAG2 STX8 CXCL13 HLA-DRB6 TPD52L1 ARL2 GNAL PDE6B HIPK3 CSRP2 PSMB3 MRPL44 TNC GNG11 SMARCA1 SPART UBE2L6 CD22 PEF1
TRMT112 RANBP1 FZD10 GTF2E2 MLF1 LPAR1 MYOC LINC00339 PLPP3 TMEM248 NAV2 KCNG1 IMPACT TM2D1 CD84 PPFIA4 CD63 TIMP3 CXCL14 SLN DDHD2 ALG8 GOT2 AK2 EYA1
COQ3 TMT1A PTPRM DAZAP2 CYP3A4 MYLIP CSN3 PCMT1 PDCD10 AFF4 ADK GSTO1 FN3KRP AQP1 TXNRD3 HS3ST1 FIBP PLAAT4 NME7 ACKR5 COX7A1 CXCR6 WNT16 SPARCL1 ALOX5AP
AIP SIX2 MYL6 CKS1B CST6 FAM114A1 POT1 PIK3C3 CALU GTF2H5 CD3D ZKSCAN8 DUOX1 CAPZA2 NMU GIMAP4 DCAF10 TCN2 CRTAP PHB1 OGFRL1 S100A13 PPAT TMCO1 CSF1
HGF PTP4A1 RCAN2 QRSL1 PAM RAB27A SPOP MACROD1 POLB CCDC68 RNF125 NRIP3 MARCHF7 STK39 CNGB3 F8

Decreased expression (230):
UBAP2, SPR, HELLS, REEP4, POF1B, LIMK2, BICRA, APBB3, MKI67, ARIH1, ZNF446, PLXNB3, CLN6, IL9, DDX42, SNAPC4, KMT2B, DAPK1, POU2F1, PPY, APOL5, MYO5C, AGRN, PLXNA2, OR11A1,
TMEM164, GHSR, RAB15, TRAIP, RAB21, SRSF6, SMG7, CRYBG3, CDC42BPB, BRCA1, CRYBG1, MISP, ADGRE1, SCRIB, CUX1, NOL8, PCDH1, CTRL, IKBKG, TRIM15, DNAJB12, PTGER3, ZNF444, MYO1E, OR3A3,
PIN1P1, SYNE2, DENND3, ITPKA, DNAAF8, PWWP3A, SHCBP1, VIL1, CACNB3, CNOT3, THOP1, IVD, EFNA1, STIMATE, CELA2A, LARP1, AVEN, PA2G4, PLA2G7, PPCDC, NR5A1, PARP6, AEN, TRMT61A, TMPRSS5,
LIG1, ERC2, R3HDM2, NECTIN1, CPSF6, TACC2, UAP1L1, SLC35D1, ARFGEF1, FOXJ3, SAP30L-AS1, GRINA, BAZ2A, SERINC5, USP3, DRD4, PAIP2B, NOP56, MAP2, ADAR, NFRKB, CELA3B, C1orf35, GTSE1, GUCY2C,
MOK, SRRT, INS, FAM222B, RANBP3, PILRA, USP19, DGAT1, PRRC2A, TUBBP5, ARHGAP33, CTNND2, PCDH8, MBOAT7, SKA1, RNF186, KCNJ6, STRADA, JTB, LSM14B, KDM5C, ARHGEF11, MKNK2, CIC, EMX1,
GABRA5, AP3D1, INTS11, MRTFA, PLIN4, CGB3, TXNRD2, HMGXB3, MYO7B, SORL1, ALLC, YY1AP1, CEP63, MC4R, PPP2R2D, ENTREP2, RAD54L2, CELA2B, CPA1, CARM1, AMH, CLC, PICK1, SMC1A, SLC24A3,
DCTN1, TRIM26, CHAF1A, SLC26A6, SLC8B1, ZC3H3, INTS1, GPLD1, PPP6R1, AJAP1, LRFN3, GDPD3, MAML3, MED9, PIK3C2B, KPNB1, SCAMP5, TYRO3, CD70, RPAP1, CEP72, RAB11FIP3, FANCI, KLK1, LOXL3,
IZUMO4, CCDC9, KRT85, GPR157, IL22, RAD51, DDRGK1, INKA2, SNRNP70, PLA2G2F, PPRC1, MMP28, LGR4, MYO1A, PRKRIP1, PRMT2IP, TRABD, BRCA2, MRM1, PLEKHM2, CDT1, PRRC2C, L1TD1, SIN3B, NCDN,
TLN2, PNLIP, ADGB, BRPF1, MTR, PIAS4, RNF31, AP3B2, ACTMAP, ZFAND5, BNC2, ATP8B3, TRAPPC12, CPSF1, SF3B4, RTF1, FDXR, SOX18, MIA3, FTSJ3, MTMR10, PILRB, RNF111, SERF2, ADAMTS5,
RPL4, OR3A1, SPHK2, GFM1, SNHG14

Gene list: BRD-K99036206
